Set: CPC016 MCF7 24H-aloisine a-10.0
Species: Homo sapiens
Database: Enrichr library LINCS L1000 Chem Pert
Set type: genes differentially expressed after treatment with a drug or compound
Resource: https://clue.io/

Up-regulated or higher (33):
EIF4B, WSB1, AMACR, DNTTIP2, RNF19A, BTN3A2, CENPM, SEC61A2, SNTB2, GPER1, PGRMC1, ATP6V0E1, C6orf15, AGRN, IFNA2, AKT3, SLC22A1, RIMS2, FERMT2, KRT84, CDC42, YME1L1, CASP6, AVEN, CHD4,
AAK1, CAMSAP1, MARS1, BRD3OS, LDB3, DDX27, LSM14A, ATP2B2

Down-regulated or lower (40):
ACVR1B, ADRA1A, AOAH, APBA1, APOE, ASGR1, C1orf35, CACNB2, CBLB, CEP68, CFAP68, CGGBP1, CHD7, CLU, COCH, DICER1, DMWD, EDEM1, EEF1D, ENSA, ERAP1, ERG28, FKBP1A, FN1, GOLGB1,
GOSR1, GYS1, HTATSF1, IL16, ITCH, MIA2, NPAS2, PKLR, PRAMEF11, PRKG1, PWP1, SYNRG, TAF6, WNT7A, WSB2
